# CPC006 A375 6H-bms 299897-10.0

Organism: Homo sapiens
Source: Enrichr library LINCS L1000 Chem Pert
Set type: genes differentially expressed after treatment with a drug or compound
Resource: https://clue.io/

Up-regulated or higher (7):
- CHAC1 (ChaC glutathione specific gamma-glutamylcyclotransferase 1)
- CXCR4 (C-X-C motif chemokine receptor 4)
- DKFZP434A062 (uncharacterized LOC26102)
- DYNLT3 (dynein light chain Tctex-type 3)
- MLEC (malectin)
- PRAF2 (PRA1 domain family member 2)
- SLC27A3 (solute carrier family 27 member 3)

Down-regulated or lower (9):
ADRB3 AP1S1 AP1S2 PLP1 PLXNA1 PUM2 RFX1 SIKE1 SSTR3
